Organism: Mus musculus
Source: Enrichr library Microbe Perturbations from GEO
Set type: genes differentially expressed after infection
Resource: http://www.ncbi.nlm.nih.gov/geo/

Up-regulated or higher (322):
1200015M12Rik 1200016E24RIK Resf1 C9orf72 3930401B19Rik A630072M18Rik Acod1 ADSS AI504432 Anxa1 Anxa7 Apoa4 Arf4 Arid5a Arl4c Atf3 Atp6v1a Atrip B3gnt2 Bach1 Basp1 Batf2 Bcl10 Bcl2a1d Bcl2l11
Bhlhe40 C5ar1 C78513 Cacng4 Casp4 Ccl12 Ccl2 Ccl3 Ccl4 Ccl5 Ccl7 Ccl9 Ccnl1 Ccrl2 Cd180 Cd274 Cd40 Cd44 Cd86 Cdkn1a Cflar Ch25h Chmp1b Cish Cited2
Clec4e Clic4 Cln5 Cmpk2 Cpeb2 Cpeb4 Ctsl Cxcl1 Cxcl10 Cxcl11 Cxcl2 Cxcl9 Cybb Macir Daxx Ddx3x Degs1 Denr Dnajb4 Dusp1 Dusp16 Dusp2 E430024C06RIK Edn1 Egr1
Ehd1 Ehd4 Eif1 Eif1a Eif4e Ell2 Emp1 Erdr1x Errfi1 Ets2 Etv3 Evi2a Ezr F3 Fbxw11 Fem1b Fndc3a Foxp1 Frmd6 Gadd45b Gbp2 Gbp2b Gbp3 Gbp7 Gch1
Gem Glipr1 Gm13363 Gm20559 GM2397 Gm9706 Gna13 H3f3b Hal Hcar2 Helz2 Hk1 Hk2 Hmga1b Hpgds Hsp90aa1 Hspa5 Id2 Ier3 Ifi202b Ifi203 Ifi205 Ifi44 Ifi44l Ifi47
Ifih1 Ifit1 Ifit2 Ifit3 Ifnb1 Ifrd1 Igsf6 Igtp Iigp1 Il10 Il15 Il17ra Il1a Il1b Il1rn Il6 Iqgap1 Irf1 Irf8 Irgm1 Irgm2 Irs2 Isg15 Isg20 Itga5
Itpkb Itprid2 Jak2 Jarid2 Jdp2 Jmjd1c Jun Junb Jund Kcna3 Kctd12 Klf6 Klf7 Kpna3 Lcp2 Lgals8 Lilrb4a Lpin2 Lrrfip2 Maff Mafk Map3k8 Map4k3 Mapk6 Mapkapk2
Marchf5 Marchf7 Marcks Marcksl1 Mdm2 Metrnl Mir155 Mitf Mmp12 Mmp13 Mmp14 Ifi211 Mndal Mt2 Mx1 Mx2 Myom2 Nampt Ndrg1 Nfil3 Nfkb1 Nfkbia Nfkbib Nfkbiz Nlrp3
Noct Nrp2 Nt5c3 Oas1a Oas2 Oas3 Oasl1 Oasl2 Olr1 Oser1 Osgin2 Parp12 Parp14 Parp9 Pcdh7 Pcna Pde1b Pde4b Pdpn Peli1 Phlda1 Pi4k2a Pik3ap1 Pim1 Pim3
Plagl2 Plau Plaur Plek Plekho2 Plk2 Pml Pmp22 Pnp Pnp2 Pnpla3 Ppp1r10 Ppp1r15a Ppp1r15b Ptgs2 Ptprc Ptpre Rab12 Rab9 Rabgef1 Ralgds Ranbp2 Rap1b Rasa4 Rbm7
Rbms1 Rcan1 Rel Rgl1 Rgs1 Rin2 Rnd3 Rnf19b Rsad2 Rtp4 Sap30 Sash1 Sav1 Sbds Sdc4 Sdcbp Serpinb2 Sgk1 Sgms1 Skil Slamf7 Slc11a2 Slc15a3 Slc23a2 Slc25a37
Slc38a1 Slc38a2 Slc7a11 Slc7a2 Slfn2 Slfn8 Smim3 Smox Socs1 Socs3 Spred1 Sqstm1 Srgn Stk40 Stx3 Swap70 Tapbp Tgtp1 Tiparp Tnf Tnfaip3 Tnfrsf12a Tnfrsf1b Tnfsf14 Tnfsf9
Top1 Tor3a Trafd1 Trim21 Trim25 Trim30a Ttc39c Tubb6 Txnrd1 Ube2f Usp18 Vat1 Vim Zc3h12a Zc3h12c Zeb2 Zfand5 Zfp36 Zfp36l1 Zfp703 Znfx1 Zup1

Down-regulated or lower (278):
1110004F10Rik, Rab5if, 2510009E07Rik, Vsir, Aamp, Abcc3, Acsl5, Adcy7, Adgre1, Akirin1, Alox5ap, Ap1b1, Apobec1, Apoe, Arhgap45, Arhgdib, Arpc4, Arrb2, Asah1, Atox1, Atp13a2, Atp5pd, Atp6ap1, AU020206, B3gnt8,
B4galt1, BC017643, Bcl3, Brk1, Btk, C1qa, C1qb, Casp2, Cd72, Cd74, Cebpa, Cerk, Cggbp1, Clic1, Clk1, Clptm1, Colq, Coro1b, Cox4i1, Cox6b1, Cox7a2, Cox8a, Cpsf1, Creg1, Crip1,
Csf1r, Csf2rb2, Csnk1d, Cst3, Ctbp1, Ctla2a, Ctnnb1, Ctsc, Ctsh, Cxcl16, Cxcr4, Cyba, Dgkz, Dnajc8, Dynlt1a, Eef1a1, Eef1g, Ei24, Eif4a2, Eif4a3, Elovl1, Emc10, Emp3, Enc1, Eno1b,
F13a1, Fads1, Fau, Fcer1g, Fcrl2, Fos, Gapdh, Gatm, Gm10269, Gm10709, Gm12481, Gm12508, Gm16374, Ubb-ps, GM19558, Gm8225, Gns, Gpr65, Gpr84, Gpsm3, Gpx4, Gsto1, H2-Aa, H2-Ab1, H2-Eb1,
Hbp1, Herpud1, Hexa, H2ac23, Hvcn1, Icosl, Id3, Ifitm2, Ifngr1, Ifngr2, Inpp5d, Iscu, Itgb5, Itm2c, Kansl2, Kcnj10, Kdelr1, Klhdc3, Kxd1, Lamtor1, Ldlrap1, Lgals1, Lgmn, Limd2, LOC100503055,
LOC100504949, LOC630855, Lst1, Lyl1, Lypla2, Map7d1, Mat2b, Mcfd2, Mesd, Mgat4b, Mgp, Mrpl27, Msrb1, Mylip, Naa60, Nadk, Ncf1, Ncf4, Ndufa3, Ndufs8, Ndufv3, Neat1, Nek9, Nfe2l2, Ninj1,
Nme2, Nrbp1, Nrros, Oaz1-ps, Otulinl, P2rx4, P2ry6, P4hb, Paip2, Pald1, Pcyox1, Pea15a, Pebp1, Pf4, Pfn1, Pgd, Pisd, Pisd-ps3, Pla2g15, Pld4, Pltp, Plxnb2, Polr2i, Ppp1ca, Ppp1cc,
Ppp1r18, Prkcd, Psma2, Ptpn6, Rab14, Rabac1, Ran, Rere, Rgl2, Rgs10, Rgs2, Rhog, Rhoq, Rnf181, Rpl10a, Rpl11, Rpl13, Rpl17-ps10, Rpl19, Rpl28, Rpl3, Rpl34, Rpl36a, Rpl36al, Rpl37a,
Rpl38, Rpl6, Rpl7a, Rpl8, Rplp0, Rplp1, Rplp2, Rpn1, Rps10, Rps12, Rps14, Rps15, Rps16-ps2, Rps2, Rps23, Rps26, Rps27l, Rps27rt, Rps5, Rps6-ps4, Rsph3b, Rsrp1, S1pr1, Saraf, Sash3,
Sdhb, Sephs2, Sesn1, Sirt7, Ski, Slc25a3, Slc25a39, Slc31a2, Slc35b2, Slc48a1, Slc61a1, Snrnp70, Snx17, Snx3, Spata13, Spcs2, Spi1, Srsf9, Stk38, Syngr2, Tgfbi, Tgfbr1, Tifa, Timm23, Tma7,
Tmbim4, Tmem147, Tmem14c, Tmem176a, Tmem176b, Tmem37, Tmem50b, Tor4a, Tprg1l, Trf, Tsc22d4, Tsen34, Tspan14, Txnip, Tyrobp, Ucp2, Uqcrb, Utp3, Vamp8, Vasp, Vdac2, Vmp1, Vps28, Wasf2, Ypel3,
Ywhab, Zfp871, Zmiz2

Gene set: Yersinia enterocolitica_mouse_bone marrow-derived macrophages_GDS1465_microbe:29
Study: GDS1465
